# GSE89018_11_v_8_cry2_mouse

Organism: Mus musculus (genes given as human orthologs)
Source: Harmonizome dataset RummaGEO Gene Perturbation Signatures
Set type: gene perturbation
Association: gene-gene perturbation associations by differential expression of genes across RNA-seq samples from NCBI GEO
Measurement: gene expression by RNA-seq

r143 wildtype mouse embryonic fibroblast hours dexamethasone 16 vs r143 cry2 knockout mouse embryonic fibroblast hours dexamethasone 12 (RummaGEO, )

Increased expression (1100):
AK2 TYMS PTMA CASP3 BUB1B STC2 EML4 DCLK1 H3C13 TSPAN12 BARD1 H1-5 RANGAP1 PRPF38A PHF6 UNG ABL1 MASTL CNN1 MEGF6 CYP51A1 ATM ELAC2 MRPS6 POU6F1
SACK1D SENP1 HNRNPAB NPPB BRCA2 TGIF2 ZFHX2 DOCK7 BZW2 MCM5 PHYHIP CARD10 BRIP1 NTN1 POLR1B DDX25 TNMD CFAP70 SBK1 WNT5B NEXMIF NUP50 PCLAF PCP4L1 SNTG1
ZBED4 SMTN PTTG1 OSBPL3 EZR USP1 DDI1 ACKR3 ARAP2 CAVIN4 NCAPH2 ASF1B DCHS1 GSPT1 MSH2 CIPC MCM10 DEK GSTCD WDR55 LGALS9 CDCA7 DNAJC9 ZNF518B UNK
UBE2T BLM COTL1 EFTUD2 WSCD2 AURKA HNRNPD PTRH2 CLSTN1 BCKDK CLNS1A LARP4 RRN3 C21orf91 SDAD1 OGN PDP2 RTN1 GJA1 LIMD2 GTF2IRD1 FZD5 DCK DROSHA RAD21
SMIM3 TCF19 CCNF REST MYBL2 HDGFL3 BEND3 TAF2 RFC2 ANLN TUBG1 REEP1 GPATCH4 SLC4A4 TMEM131L HASPIN UCK2 SMARCD1 IRF1 ITGB3 IKZF2 CEMIP SH3BGRL2 NUP188 CMIP
LMTK3 LIG1 RTEL1 MYO18B RETREG1 FGFR1 PITRM1 RECQL4 IGFBP4 BDH1 CLMN RIMS1 ZWILCH MCM7 EFNB2 SH3BGR TMEM132A ZNF618 SEMA3C HMGN2 BNC2 MRPL12 LRRC42 MTBP E2F2
HSPA1A GINS4 TINAGL1 NDC80 MBOAT2 RIMS2 PSRC1 NFIB ZMYND19 CENPA GPRC5A NCAPH KRT20 CSRNP2 PINX1 IGSF9B NASP URB1 MEX3A TMPO TMEM200A ABHD17C MAP3K14 BCL9 ZFP41
APOBEC3H CX3CL1 DUSP14 NRGN KCTD8 CDC6 SH2D4A PDZD4 DCTPP1 DNAJA2 SKA3 IGF2BP1 SMARCC1 FDPS PRKDC ST6GAL1 CPOX CDS1 ROR2 PIF1 SF3B3 LRP2 FLT1 RBM38 FADS1
SLC6A17 IL33R AKAP1 RASGRP3 ERI1 L3MBTL3 KAZN MME NANOS1 DNER SLC22A23 WDR46 POPDC1 ZGRF1 NIPAL4 UMPS COL19A1 THBD CENPU ANO3 GINS1 PLPP3 KIF4A TMEM132E RRP8
JAG1 EPOR ST8SIA2 EBF2 TRANK1 TARDBP NSD2 FOXN3 PCYT1B SSBP3 CHST2 EXT1 MDN1 NLRC3 FUS TMEM98 CSTF3 ANKS1B DAB2 SORCS2 FBLN1 HMMR PID1 CD44 NDC1
ARHGAP36 TACC3 HBEGF KIAA1671 TRIM59 PDE3B MYC RRP1B HAUS1 STIL KIF20A LDLRAD3 PDGFRL CDON CTHRC1 DUSP9 PTK2 GINS3 GBX2 TIGAR SLC38A1 RELL1 PTPN2 PDLIM4 DLGAP5
PARP1 RASL12 CAVIN2 MCM4 STOML2 CDT1 HNF1B LSP1 CLU TMEM209 NT5E SIVA1 CKAP2 MPPED2 SLC19A1 DBF4 RAD54L CRACDL SFMBT1 PALD1 KNSTRN SOX11 SMYD5 FAM131B KPNB1
NUSAP1 QTRT2 ARLN PTPN14 ZNF704 POLD1 ANKRD1 BCL7A ZCCHC8 POLQ NUP93 DHFR CNOT6 SLC12A7 TOPBP1 HEATR1 HSPD1 FUBP1 PRR11 U2AF2 C5orf22 LIPG POLR2B IGSF1 MYCN
NUP54 TMOD2 ROBO2 CCNB1 MAP3K20 NCBP1 NOC2L AIF1L SLC43A1 SNRPB2 SRSF4 SOX6 PFKFB3 U2AF1 PPIL1 EPB41L4A RFX7 MYO1B POLD3 ADAMTS7 EFNA5 RANBP17 DENR IRS1 OPN4
LONRF1 GRWD1 ZFP36L1 WDR3 TMEFF1 PSME3 SYNE3 ZBTB21 GLRX PDE10A SLCO4A1 SPP1 DHX15 VANGL2 NUP205 RRM2 CEP76 GINS2 PREPL C15orf62 FBXO5 LAD1 EYA1 HSPB2 DCTD
GNL3 ILF3 LMNB2 ZNF7 SMC4 CCNB2 RANBP1 SIRPA SEC14L1 BOP1 ITGA6 CCNE2 UBQLN2 PPAT GAB1 SVEP1 CHAMP1 TRIM28 E2F7 HAUS3 INO80E RCL1 SF3A3 GPM6B BRCA1
IL1RAP FGF7 DAPK1 RYR3 THSD4 CTPS1 NIPSNAP1 ADGRL1 DGAT2L6 NOB1 XRN2 DDX11 MYOCD TERF1 ITGA3 RNF19A RPS6KA1 CNOT3 P2RX7 KLHL42 KRT19 SMC2 KLHL23 SORT1 RICTOR
PLA2G6 CSNK1E PSIP1 MCM6 SLF2 PATZ1 PITX2 SLC44A4 CBX1 HMGN1 POLA2 NCAPG ASB5 ZC3HAV1L CBX2 GEMIN5 USP37 CRYAB RAD50 LMNB1 NSMAF RAVER1 DTX4 GCFC2 XYLB
ZIC5 RACGAP1 BORA STMN1 ESPL1 SLC20A1 CD80 SHMT1 C2CD3 MELK PSAT1 PCYOX1L KNTC1 AKR1B1 TTC6 SLC38A4 GABRB3 EHD4 IL34 GPRC5B POP1 SPATS2 MMS22L TRMT6 CD93
PERP DPYSL4 MYBBP1A HJURP NOP58 CCDC86 KARS1 GRK3 SRPK1 EME1 C1QBP CPSF1 DHRS7 FOXC2 AMOT FSAF1 SPAG5 INTS7 TTF2 WDR62 NME4 NOLC1 HEY2 CELSR2 DEPDC1
NFKB2 DIP2B TBC1D9 HPF1 NEDD4L RNF157 CRLF1 RCC2 VPS72 NOL11 DDX49 GNL2 CCL17 ADAMTS20 PTCHD4 ROBO1 CIP2A KLF5 FOXJ1 MEX3B SPC25 PPHLN1 PIDD1 TASP1 ADAMTS4
NOTCH1 MIS18BP1 CCDC77 RNF168 AQR FASTKD4 H3C1 CKB COBL C6orf132 ABI3BP ERLIN2 MAPK6 TPX2 OXA1L TTLL12 ODC1 DKC1 CCT6A SHROOM2 NUDCD2 TUBGCP2 DRAM1 PRKCI PLPBP
PTPRS GOLM1 PDGFD ARMC10 EPB41 LYAR KIF2C FHDC1 SSR2 ADAMTS5 PARL LRRC8B CRMP1 PCDH7 RRM1 EXO1 CCND2 ELOVL6 NPNT MAPK4 DLC1 ANKRD50 COL4A6 MTHFD1 TJP1
KIF11 ERCC6L DUSP10 RIN3 TXLNA IDH2 CDK4 SIRAL2 TMEM201 SYT11 CPSF6 CORO1C ANKH EEF1D TAF1D MRTO4 MTCL2 PPP1R8 SHANK3 GEN1 MAGOHB TMEM267 NETO2 COL4A4 GJD3
GJB2 FKBP4 FASN EFNA2 SNAP91 CMKLR1 LRRC39 DNMT1 ADSS2 NSUN2 GXYLT2 EIF3L ADORA1 RFC1 ZBTB10 HAUS6 CEP55 ANTXR1 TMEM151B HMGB3 RIPK4 PRDM16 PDGFB NCAPG2 DCAF13
TMEM171 CAD TIPIN EPAS1 NT5C2 TECR LMO7 SEC16B KNL1 WDR70 ZNF184 SULF2 ZDHHC15 MSH3 IFRD2 TFPI CHSY3 SLC23A2 SLC43A3 TTYH3 TCEAL3 EZH2 TRIB1 URB2 FANCD2
POLR3H CDC42EP3 FAM149A SNRNP70 RIPOR2 CDC20 TOP2A NOL9 POLA1 AFF2 PAG1 TNFRSF21 NSMCE2 RRS1 ALMS1 HELLS SNRNP40 DNAJB1 ACACA EPS15L1 ADGRF5 SINHCAF TNFRSF10B HAT1 ANGPT2
DOK5 KIF18B CACNA1H CAMK2A FADS2 CDH17 PARN UGCG NUP155 STXBP6 DIAPH3 PIMREG STMN2 PDE5A NOG B3GNT5 DCLRE1A VIT MRPS35 NONO USP39 COL2A1 CMKLR2 SOBP RPL24
ADSL BAIAP2L1 APOLD1 FAM124A MAD2L1 PPID C6orf141 PARVB ARNT2 POLE2 ORC6 BST1 PUM3 EGR3 SERPINE2 ECT2 RNF43 UHRF1 RRP12 SUMO2 CEP128 PALS2 OSBPL6 RAB39B GPER1
SCARA3 CCNE1 PRIM1 HHIP CBX5 LSM2 TP53 AMER2 CSE1L EWSR1 FOXA2 PTBP1 POLE PURB NSG1 SYT12 SLC7A8 PFAS TEAD2 AGRN SLC1A3 FST ZIC4 BCR EIF3D
SMARCA5 RAI14 SEMA6A TEF PDPN HUNK SUV39H1 RFC5 FAM107B MPG PLAT HSD17B12 ATAD5 RRP15 PTGIS LHX9 GMPS RASA3 GFOD1 ZSCAN22 NOC3L TET1 GPAT4 HEG1 MSH6
FZD6 NMRAL1 KCTD12 PLK2 PKN3 DDIAS ZBTB8B PSCA CLPP PPIP5K2 CDH11 CENPI ACTG2 CLCN5 NUP133 TAF5L SNU13 GART KIF15 METRNL IQGAP3 AHR TFRC PIK3R3 TTK
NACC1 USP10 CIT DGLUCY ZIC1 RPUSD2 SGO2 DDX39B CELF1 RSL1D1 NT5DC2 ORC1 XYLT1 PTPN13 NFIL3 UBTF GAS2L3 WDHD1 TCAF1 TNFAIP3 KIRREL3 FTSJ3 CACYBP TPM1 BICC1
CCT8 UTP4 NOP56 CTNND2 IGFBP2 ASPM CDH2 MARCKSL1 RAE1 TENM3 ACP6 MCM3 PLK4 RUVBL2 MMD ACTL6A F2RL1 OTUD4 TFDP1 ZC3H7B ATXN10 EIF3B RFWD3 NAA10 NCAPD3
ARHGAP29 PTK7 AP2M1 EGFR KIF22 KIAA1755 CCNJL COL7A1 KIF23 TRIP13 CLSPN GRHL3 FAM111A MATCAP1 SCRIB CYLD TARS1 NOP2 SATB1 TCP1 CPN1 RAD23B GGTA1 ATAD2 H1-1
SUPT16H CTC1 CUL7 CDC45 CXADR SHROOM4 CASP7 SNAI2 KBTBD8 ZIC2 MEOX1 ANK3 ARID2 TK1 UGT8 WDR76 UBA2 PAX8 FOXA1 CSTF2 RRP7A TBC1D16 GTSE1 SDC1 CACNA1C
GJB4 DYNC1I1 GMNN GRB10 DKK3 AARS1 PRDM15 FIGNL2 AHCY PPIH PTCD3 PRR5 ARC CDCA8 BUB1 GOLM2 ME2 PTPRD TROAP CALHM5 SKP2 PLEKHH2 NCAPD2 BMP4 TRA2B
RGMA RASSF5 WNT16 PRMT5 WDR43 KIF14 PHGDH LAP3 DIS3 RBL1 PYGB SGO1 RAD51AP1 KIAA0930 YEATS2 PPP1R26 FOXM1 CKAP2L SLTM LSG1 EXOSC2 PKP2 LRRC8D PUS10 DHX38
GPN3 FBN2 ZFP57 H1-4 CDH3 FIGNL1 NEK2 DHCR24 CNOT9 SEMA3E MEST RASSF2 PANX1 S1PR1 LHFPL2 KHSRP MEAK7 HAS2 PCSK9 PRKD3 KCNMB1 GLIS3 XRCC6 PUS7L PRICKLE1
ASPNAT AAAS PTBP2 SNN CCT5 DCLK3 ZDHHC18 DENND5B MFAP2 FANCB CCNA2 CACNA1G LIMCH1 RFC3 FMR1 MCM2 SLC12A2 MEIS2 UBE2C HCAR1 EMD FZD3 RPA2 PHLDB1 COL6A1
PKP1 KAT2A PRC1 COL4A3 PIK3C2B HS6ST1 ZNF22 GPC3 AURKB RUVBL1 CRACD JPT2 LRRC17 PRPF4 NUP160 ENC1 MYOZ2 GTF3A TNFAIP6 FLRT3 TIAM1 GRAMD4 CHEK1 SEMA7A PSMC3IP
SNX5 SRSF1 SHCBP1 MSANTD2 ADAM19 ADAMTS9 PLAUR SCUBE3 IER3 UCHL3 WDR77 EBNA1BP2 ELFN1 CDCA2 LMO1 TICRR TIMELESS PUS7 RAD51 PLK1 ACVR2B SSRP1 SLC1A5 DPH5 MGAT4A
RGS17 BRINP1 G3BP1 ADGRA2 RIF1 ZNF687 PA2G4 CDK1 CNKSR3 CYRIB BIRC5 SLC11A2 EDA2R MAK16 ASH2L PDPR FBXO32 GSE1 SNRPD1 SEPTIN6 LARP7 CHTF18 VSIG2 NPR3 PTPRE
MDC1 PRPF31 DTL CASP2 UGDH DDX18 EPHB4 NPM1 AK5 PTPRZ1 SS18 GPR39 TRPS1 LDHB YARS2 MYO18A POC1A CHAF1B SMU1 KDM2B KDM1A UBE2I EIF4A3 AGGF1 CEBPZ

Decreased expression (1125):
ABCA5, ABI1, ABLIM1, ABLIM3, ABR, ACADM, ACADSB, ACAN, ACTA1, ACYP2, ADAM9, ADAMTS1, ADAMTS10, ADAMTS12, ADAMTS2, ADAMTSL4, ADCY1, ADCY2, ADCY5, ADCYAP1R1, ADIPOR1, ADM, ADRA1B, ADSS1, AFF4,
AGPAT3, AHNAK2, AK4, AKAP6, AKT1S1, AKT3, ALCAM, ALDH6A1, ALS2CL, AMOTL1, AMPD3, ANAPC2, ANG, ANGPTL1, ANK2, ANKRD37, ANKRD40, ANKRD44, ANXA1, ANXA11, ANXA2, ANXA4, ANXA5, ANXA7, AOC3,
AOX1, AP1S2, AP2A2, AP3D1, AP3S1, APBB1IP, APBB2, APH1B, APLP1, AQP1, ARFGEF2, ARHGAP10, ARHGAP23, ARHGEF10, ARHGEF17, ARHGEF37, ARID3A, ARL1, ARL8A, ARMCX1, ARPC2, ASAH1, ASAP3, ASPN, ATF5,
ATF6, ATG12, ATG9A, ATL1, ATOH8, ATOSB, ATP10A, ATP2A3, ATP2C1, ATP6V0B, ATP6V0D1, ATP6V1E1, ATP6V1G1, ATP8B2, ATP9B, ATRN, AVPR1A, AXL, B3GALNT1, B4GALT1, BACE1, BAD, BAZ2A, BCAM, BCL2L1,
BCL2L2, BCL9L, BEX3, BGN, BICD2, BID, BLCAP, BLTP3B, BMP1, BMP8A, BMP8B, BMPER, BNIP3, BPGM, BPHL, BSCL2, BSG, BTBD10, BTG1, C1orf21, C1orf54, C1QTNF1, C1QTNF3, C5orf15, CACNA2D1,
CACNG7, CACUL1, CADM4, CALHM2, CALM1, CALM3, CALU, CAMK1, CAMK2D, CAMKK1, CAMLG, CAP1, CAPN2, CAPNS1, CASQ2, CAVIN1, CCBE1, CCDC149, CCDC6, CCDC80, CCN2, CCN4, CCN5, CCND1, CCNG1,
CCPG1, CD151, CD164, CD248, CD53, CD63, CD9, CDC50A, CDK14, CDK5R1, CDK6, CDKL1, CDKL2, CDKN1A, CDKN1C, CDKN2B, CDO1, CDS2, CEBPD, CELF2, CEMIP2, CEP170B, CFLAR, CGREF1, CHMP3,
CHMP4C, CHP1, CHPF2, CHST3, CLBA1, CLEC14A, CLIC4, CLK1, CLN5, CLTB, CNN2, CNRIP1, CNST, COL10A1, COL12A1, COL14A1, COL15A1, COL1A1, COL1A2, COL3A1, COL4A1, COL4A2, COL5A1, COL5A2, COL6A3,
COPA, COPS9, CORO6, COXFA4L2, CPA6, CPD, CPEB1, CPEB2, CPED1, CPT1A, CPTP, CRAT, CREB3, CREB3L1, CREB3L2, CREBL2, CREBRF, CREG1, CRIM1, CRIP1, CRIP2, CROCC2, CRYBG3, CSF1, CSPG4,
CSRP2, CTBS, CTDSP2, CTPS2, CTSA, CTSL, CTSO, CTTN, CTXND1, CUEDC1, CXCL12, CYB5A, CYB5R1, CYP26B1, CYSTM1, DACT3, DAG1, DAP, DBH, DCAF6, DCN, DCTN1, DCTN2, DDIT3, DDR2,
DECR2, DEF6, DEGS1, DHRS3, DIP2A, DIXDC1, DLG4, DMPK, DNAAF9, DNAJB14, DNAJB4, DNAJC10, DNAJC3, DOCK6, DOCK9, DOP1B, DPEP1, DRAM2, DSE, DSTYK, DUSP11, DUSP3, DUSP4, DUSP6, DYNC1LI2,
DYNLT3, DYRK1B, DYSF, E2F6, EBF1, EBF4, ECE1, ECM1, EDEM3, EEF2K, EFEMP1, EFNB1, EGLN3, EHD2, EHD3, EIF3J, EMC7, EML1, EML2, EMP1, EMP2, ENDOD1, ENG, ENO3, ENPP2,
ENPP5, ENTPD5, ENTREP3, EPB41L1, EPB41L2, EPHA3, EPHB3, EPHX1, EPHX2, EPN2, EPPK1, EPS8, EPS8L2, ERLN, ERO1A, ERRFI1, ESD, ESRP2, ESYT1, ESYT2, EVA1B, EXTL3, EZH1, F11R, FAABTP,
FABP4, FADS3, FAM114A1, FAM117B, FAM20B, FAM32A, FAM3A, FAM76A, FAM8A1, FAS, FBLIM1, FBLN2, FBLN5, FBXL20, FBXL3, FER, FEZ1, FGF10, FGF14, FGF2, FHIP1A, FHL5, FHOD1, FIBIN, FKBP14,
FKBP5, FKBP9, FLII, FLOT1, FLRT2, FMO3, FMOD, FNDC3B, FOXC1, FOXF1, FOXL1, FOXO3, FOXS1, FPGT, FRK, FRS2, FSTL3, FTH1, FUCA2, FURIN, FZD1, FZD7, GAB2, GABARAP, GABARAPL1,
GALK2, GALNT1, GALNT3, GARRE1, GAS2L1, GATA2, GATA3, GCNT2, GGH, GHDC, GHITM, GINM1, GIPC2, GJA3, GJB3, GLB1L, GLG1, GLMP, GLT8D1, GNG12, GNG2, GNS, GPC4, GPNMB, GPR176,
GPX3, GREM1, GREM2, GRIN3A, GRN, GSN, GSTO1, GTPBP2, GULP1, HACD4, HBP1, HDAC6, HDX, HECA, HES6, HID1, HIP1, HIPK1, HIPK3, HIVEP1, HIVEP2, HK1, HM13, HMOX1, HOXA5,
HOXA7, HOXB9, HOXC13, HOXC4, HOXC5, HOXC6, HOXC8, HOXC9, HOXD8, HS2ST1, HSPA12A, HSPB7, HSPB8, HTR2A, ICA1L, ID2, IDUA, IFNGR2, IGF2R, IGFBP6, IGFBP7, IKBKG, IL11RA, IL1R1, IMPACT,
IMPDH1, INKA1, INPP5A, INSIG2, IRAK2, IRF2BP2, IRF5, IRS2, IRX2, ISCU, ISLR, ITGA11, ITGA7, ITGA8, ITGA9, ITGAV, ITGB1, ITGB1BP1, ITGBL1, ITM2B, ITM2C, ITPRID2, ITPRIP, JADE1, JAK1,
JAM2, JCAD, KANK1, KANK2, KANK4, KCNA5, KCNAB1, KCNF1, KCNJ15, KDSR, KHNYN, KIAA0319L, KIF13A, KIF13B, KIF1A, KIF1C, KIF21B, KIF26B, KIF3B, KIF5B, KIF5C, KIFBP, KLC2, KLF6, KLF7,
KLF9, KLHL24, KLHL30, KRT7, LAMA5, LAMC1, LAMP1, LAMP2, LAMTOR2, LASP1, LAYN, LDAF1, LDLRAD4, LGALS3, LGALSL, LGR4, LIMS2, LINGO1, LIPA, LMBRD1, LNPEP, LOX, LOXL1, LOXL3, LOXL4,
LPAR1, LRIG1, LRIG3, LRP1, LRP10, LRRC58, LTBP1, LTBP3, LUZP1, LVRN, LXN, LYNX1, LYST, MAF, MAGED2, MAN2A1, MAN2A2, MAN2B2, MAOB, MAP1LC3B, MAP3K5, MAP3K6, MAP7D2, MAPK13, MAPKAPK3,
MARCHF2, MARCHF8, MARK1, MARK4, MARVELD1, MASP1, MATN2, MBNL1, MBNL2, MCAM, MCFD2, MCUB, MDFIC, MDM2, MECOM, MEDAG, MEF2D, MEGF10, MEIS1, MERTK, MFAP3L, MFAP5, MFF, MFN2, MGST3,
MIB2, MICAL1, MICU1, MICU2, MIMS2, MINDY2, MLPH, MMP14, MMP23B, MN1, MOB3A, MOGAT2, MPP1, MPP7, MRC2, MRGPRF, MROH1, MSI2, MSRB3, MTFR1L, MTHFR, MTMR3, MTMR6, MTNR1B, MTUS2,
MUSTN1, MVP, MXD4, MXRA7, MXRA8, MYLK, MYO1C, MYO1D, MYO1E, MYORG, NAB2, NABP1, NACC2, NAGK, NARF, NBEAL1, NBR1, NCOA4, NDEL1, NDN, NDRG2, NDRG4, NECTIN1, NECTIN3, NEDD9,
NEK7, NEK9, NEO1, NFATC4, NFE2L1, NFE2L2, NGF, NHLRC3, NHS, NIBAN1, NIBAN2, NID1, NIPAL1, NKX3-2, NOCT, NOTCH2, NOTCH3, NOTCH4, NOX4, NPC1, NPC2, NPR2, NR1H2, NR2F2, NR4A1,
NRBF2, NRIP3, NRN1, NRP1, NUAK1, NUCB2, NUDT4, NUPR1, NUS1, NUTF2, NXPH4, NYAP1, OAF, ODR4, OLFML2B, ORAI2, OS9, OSBPL5, OSBPL8, OSMR, OSTF1, P2RX1, P2RX4, P2RX5, P2RY6,
P3H3, P4HA1, P4HA2, P4HA3, PACS2, PACSIN3, PAK1, PAPPA, PAPSS2, PAQR8, PARP3, PAWR, PAX1, PBX1, PBXIP1, PCDH1, PCDH11X, PCDHGC3, PCGF5, PCOLCE, PCYOX1, PDE2A, PDE3A, PDGFA, PDGFC,
PDGFRB, PDHB, PDK1, PDK4, PDLIM1, PDLIM2, PDZD7, PDZRN3, PEA15, PEAR1, PEDS1, PELI2, PFKL, PFKP, PGM5, PHLDB3, PHTF1, PI15, PI4KA, PIGC, PIK3R1, PINK1, PIP4K2B, PIP5K1C, PITPNM2,
PKD1, PKN1, PLA1A, PLA2G15, PLA2G4A, PLA2R1, PLAC9, PLCD1, PLCL1, PLCXD2, PLD3, PLEKHA1, PLEKHB2, PLEKHG1, PLIN4, PLOD2, PLOD3, PLPP7, PLTP, PLXNA1, PLXNA3, PMAIP1, PMP22, PNPLA8, PNRC1,
POFUT2, PON3, POR, POSTN, PPM1E, PPM1K, PPM1L, PPME1, PPP1R13L, PPP1R14A, PPP1R3A, PPP3CB, PRDX5, PRELP, PREX2, PRKAB2, PRKACB, PRKAR1B, PRKAR2A, PRKAR2B, PRR5L, PRRX1, PRSS23, PRUNE2, PRXL2C,
PSAP, PSEN2, PSMB5, PSPC1, PTGFRN, PTGS2, PTH1R, PTK2B, PTN, PTPN11, PTPRB, PWWP3B, PXYLP1, RAB10, RAB21, RAB22A, RAB27B, RAB2B, RAB31, RAB3GAP1, RAB3IL1, RAB3IP, RAB5B, RAB7A, RABGAP1L,
RALGAPB, RAMP1, RAP1B, RARA, RARRES1, RASA4, RASGRP1, RASL11B, RASSF3, RASSF8, RBFOX1, RBMS3, RBPJ, RBPMS2, RCSD1, RET, REX1BD, RFLNB, RFTN1, RGL1, RGS5, RHBDD1, RHBDF1, RHEB, RHOA,
RHOC, RHOJ, RILPL1, RIN1, RIN2, RIOK3, RIPK3, RMND5A, RNASE4, RNASEK, RNF11, RNF128, RNF13, RNF141, RNF146, RNF150, RNF41, RNF6, RO60, ROCK2, ROR1, RPS27A, RPS6KC1, RRAGC, RRAS,
RSPO2, RTL3, RUSC1, RXFP3, RXRA, RXYLT1, S100A13, SAMD4A, SAR1A, SASH1, SCAMP1, SCAMP4, SCN1B, SCRN1, SDC4, SDE2, SDF4, SEC23A, SEC31A, SEL1L, SELENOF, SELENOM, SELP, SEMA3B, SEMA3F,
SEPTIN8, SEPTIN9, SERINC1, SERINC2, SERINC3, SERPINE1, SERPINF1, SERPINH1, SERTAD3, SERTAD4, SESN3, SETD7, SGCB, SGCD, SGCE, SGK1, SH3D19, SH3GL1, SH3GLB1, SHISA5, SIDT2, SIX4, SLC16A3, SLC17A5, SLC17A9,
SLC18A1, SLC18B1, SLC1A4, SLC26A1, SLC2A10, SLC2A13, SLC30A1, SLC30A7, SLC30A9, SLC35F5, SLC38A10, SLC41A2, SLC45A3, SLC48A1, SLC4A2, SLC4A3, SLC66A3, SLC6A6, SLC6A8, SLC6A9, SLC7A3, SLC7A7, SLC9A6, SLC9B1, SLITRK5,
SLMAP, SMAD3, SMARCD3, SMIM1, SMIM13, SMIM15, SMOC1, SMPD1, SMPD3, SMPDL3A, SNAI1, SNAP23, SNCG, SNED1, SNRK, SNRPN, SNTA1, SNX1, SNX14, SNX18, SNX33, SNX9, SOCS5, SOST, SPARC,
SPEG, SPHK1, SPOPL, SPPL2A, SPRED1, SPTLC2, SQSTM1, SRI, SRRM4, SSH3, SSPN, ST3GAL5, STAT3, STAT6, STEAP2, STIM1, STING1, STK11, STK25, STK38L, STK40, STX2, STX7, STYX, STYXL2,
SULF1, SUMF1, SUOX, SUPT20H, SUSD2, SUSD5, SUSD6, SVIL, SYAP1, SYK, SYNC, SYNPO, SYNPO2, SYTL5, TBC1D23, TBC1D2B, TBC1D8B, TBC1D9B, TBL1XR1, TBX20, TCEAL9, TCIM, TCN2, TCP11L1, TGFB2,
TGM2, THBS1, THBS2, THRA, THY1, TIMM17A, TIMP2, TJP2, TLE5, TLL1, TLN2, TM4SF1, TMBIM1, TMCC3, TMEM106B, TMEM119, TMEM127, TMEM151A, TMEM167B, TMEM168, TMEM170B, TMEM181, TMEM252, TMEM254, TMEM263,
TMEM33, TMEM37, TMEM38B, TMEM41B, TMEM50A, TMEM50B, TMEM88, TMEM9B, TMTC1, TNFRSF11A, TNFRSF1B, TNNI3K, TNRC18, TNS1, TNS2, TNS3, TOLLIP, TOM1L1, TOM1L2, TOR1AIP1, TOR1AIP2, TOR3A, TP53INP2, TPI1, TPM2,
TPM4, TPP1, TPRG1L, TRAK2, TRAM2, TRIB3, TRIM16, TRIM41, TRIP12, TRNP1, TRPC6, TSC22D2, TSC22D3, TSPAN17, TSPAN2, TSPAN5, TSPYL1, TTC39B, TTLL7, TTYH2, TUBB2A, TWIST2, TXNDC16, TXNIP, UBE2G2,
UBE2V1, UBXN4, UCHL1, UHMK1, ULBP1, ULK2, UQCC2, USP5, VAPA, VASN, VAV2, VCAM1, VEGFD, VEZF1, VIM, VLDLR, VPS26A, VPS53, VWA8, WASHC4, WBP1L, WDR81, WHRN, WIPI1, WLS,
WNT10B, WNT5A, WWP1, WWP2, XK, YIPF3, ZBTB16, ZBTB38, ZBTB4, ZBTB47, ZBTB7A, ZBTB7B, ZC2HC1A, ZCCHC24, ZDHHC14, ZDHHC2, ZEB2, ZFAND2A, ZFAND3, ZFHX4, ZNF182, ZNF521, ZNRF2, ZSWIM6, ZWINT

Study: GSE89018
Link: https://rummageo.com/term-search?q=GSE89018
